GPR143
Homo sapiens, CM4AI KOLF21J CRISPRi Gene Perturbation Atlas, Harmonizome

Up-regulated genes (252):
ABCG5, ABI3, ADAM12, ADTRP, AGK, ALDH3A1, ALDOA, ANGPTL6, ANKLE1, APLN, APOBEC4, ARMC12, ARMCX5-GPRASP2, ASB12, ASCL3, ASPA, AVL9, AVPR2, B3GNT8, BNC1, BOLL, BTBD7, C1orf162, CACNA1B, CAGE1,
CALHM2, CATIP, CCDC194, CCDC9B, CD19, CD33, CD52, CD74, CD86, CDC42EP2, CDH5, CEP295, CFAP100, CFAP157, CFAP45, CHRDL2, CIMIP6, CIROP, CLEC2A, CLEC4D, CLN6, CNDP1, CNGB1, CNTN6, COL19A1,
CPNE9, CPSF4L, CRYBA4, CSNK2A3, CSRP3, CX3CL1, CXCR2, CXCR4, CYP4Z1, CYSLTR1, DMBX1, DRD2, DRICH1, DTHD1, EFCAB9, EFHB, EGLN2, EIF2S3B, EPHA3, EPO, EQTN, ERCC6L2, FADS6, FAM114A1, FAM184B,
FAM209A, FETUB, FGF9, FKBP1C, FOXI2, FOXK1, FRAT1, GDPD5, GOLGA6C, GOLGA6L4, GPR149, GPR50, GPR83, GRID2, GSC, H2BW2, HACD2, HBG1, HBG2, HCRTR1, HIGD2B, HPR, HTR6, IDI2, IL6,
INHA, IQCF3, ITPRIPL1, JAML, KANSL3, KBTBD7, KDM6A, KLK11, LAMB4, LGALS9, LILRB3, LMAN1L, LMNTD1, LMOD2, LMOD3, LNX2, LOC124902436, LPA, LRRC45, LRRC63, LSG1, MATN2, MED21, MEP1B, MGAT5,
MINDY4B, MMP12, MORF4L2, MS4A6E, MYO1A, NACA2, NCOR1, NECTIN1, NELFB, NELL1, NEUROD1, NFIX, NHERF4, NHLRC4, NIPAL4, NIPSNAP2, NOS1AP, NPAS4, NPHS2, NPPA, NSG2, NT5C1B, NUTM2A, NUTM2E, NXPE1,
OPRK1, OR2L5, OR8A1, OSR2, OVOL1, OXSR1, PATE1, PDK2, PGR, PHF20, PI16, PITX2, PLA2G5, PNLDC1, PNMA6F, PON3, POTEF, PPIC, PPP1R3G, PPP2R1A, PRG4, PRKAB2, PRRX1, PSORS1C2, PSTPIP1,
PTGER2, R3HDM4, RAET1E, RAG2, RASGRF1, RBM24, RBP4, RGS8, RNASE9, ROBO4, RPEL1, RPS6KC1, SAA1, SCAMP4, SHISA3, SLC28A2, SLC35G6, SLC44A3, SLC46A3, SLC6A1, SLC6A3, SLFN12L, SMIM30, SNAPC1, SNAPC2,
SNTB2, SOSTDC1, SPAG6, SPATA9, SPDYE9, SPINK1, SPINT3, SPMIP3, SPRR2A, SRMS, ST6GALNAC1, TAS2R20, TBL1XR1, TCEA3, TCIM, TDRD9, TEX48, TEX52, TEX53, THEMIS2, TM7SF3, TMEM132E, TMEM235, TMEM86A, TMIGD3,
TMPRSS6, TNFRSF9, TNFSF15, TP53TG5, TPPP2, TRIM31, TRPC5OS, TSLP, TSPAN1, TST, UBR5, UMOD, UPK3A, UTS2B, VAMP7, VSIR, VSTM1, VWC2L, VWCE, XRCC1, ZBTB16, ZNF101, ZNF132, ZNF341, ZNF441,
ZNF556, ZNF99
